# Larotrectinib sulfate_HOP62

Organism: Homo sapiens
Source: Harmonizome dataset Tahoe Therapeutics Tahoe 100M Perturbation Atlas
Set type: drug perturbation
Association: gene-drug perturbation associations by differential expression of gene following drug perturbation
Measurement: gene expression by RNA-seq

Larotrectinib sulfate perturbation in HOP62 cell line (Tahoe Therapeutics)

Increased expression (100):
ERRFI1 DCBLD2 FNDC3B MYH9 UACA CD44 ELL2 TRIO FN1 ITGA2 PLEC HMGA2 KLF7 DST PLOD2 CAPRIN2 MAP4K4 AHNAK SEPTIN9 CD109 SMAD3 SPTBN1 SPAG9 CDCP1 NPM1
DNMBP BHLHE40 PRELID2 UBR5 COL6A3 PABPC1 HSP90AB1 SHB SBF2 HSPA8 CAMTA1 SLC6A6 RB1CC1 RTN4 MYOF SFTPA2 LOXL2 TXNIP NGLY1 NR3C1 APP CTNNA1 SEPTIN10 FAM13A HIF1A
MPRIP PHF3 BASP1 MSN KLF6 TNIP1 FLNB IGF1R VCL NECTIN2 ITPR3 DYNC1H1 KDM3A ANTXR1 FNIP1 DUSP6 SERINC1 NR1D2 PPP1R15A H1-4 VMP1 CLIC4 NAV2 NONO PTPN1
NCKAP1 MICAL2 MLPH KLC1 WDR26 NAMPT PDE10A SLC2A3 PRKCSH BCAR3 PCBP3 CTTN F2RL1 GPC6 EEF1A1 ANLN JARID2 RND3 RASA2 OGA DOT1L PALM2AKAP2 DSCAM CUL4B UBR4

Decreased expression (100):
VIM, GAPDH, IGF2, TMSB10, SIPA1L3, CXCL8, CDH13, MT2A, P4HB, MAML3, COL6A1, RPS6, DTNA, HSP90AA1, TPT1, HSP90B1, RPLP1, MYO10, AFF3, CALM1, CLMP, IGFBP3, RPL35A, HMGA1, RBMS3,
GRB10, ENO1, ACTG1, DIAPH2, HSPA5, COL5A1, APBB2, RPL12, NAV1, GNAS, FOSB, ADM, PFKFB4, FRMD4A, LAMB3, TMEM165, RPS19, SPARC, SEC24A, MT1E, RPL9, ERO1A, VDAC1, WSB1, BCAT1,
KCNMA1, HM13, RPS8, ERGIC1, ENO2, NDRG1, RPL23, F3, RBPJ, LIMS1, SMC4, GLIS3, PDIA3, HLA-B, RPL31, RPS24, HLA-A, GNB1, MMP12, FTL, PTPRM, MRPS6, S100A10, MMP14, C2CD2,
BTG1, RPLP0, KPNB1, RPS20, CCND1, PTK2, KDM5B, TIMP2, CYB5R3, ARHGAP22, RPLP2, RPS14, TPM4, IL11, ASPH, RABGEF1, GFPT1, TPI1, CCDC88A, ITPR2, RPL8, RPL37, RPS13, RPS16, NAV3
